Organism: Homo sapiens
Source: Enrichr library LINCS L1000 Chem Pert
Set type: genes differentially expressed after treatment with a drug or compound
Resource: https://clue.io/

Up-regulated or higher (80):
ACOX1, ADH5, AKAP13, AKR1B1, ALDH4A1, APBA1, APOOL, ARIH1, ASB6, ASF1B, ASPN, ATP11B, ATP2B2, ATP2B3, ATXN2L, BCLAF1, BCR, BMP10, BMP7, BNIP3L, C2CD5, C5, CA4, CARMIL1, CBLL1,
CCL25, CDC20, CDC40, CDK12, CELF2, CEP76, CEP83, CHEK1, CHRD, CLDN15, CREB1, CROCC, CYP2A7, CYP51A1, DAP, DCAF10, DMWD, DNASE1L2, DYNC2LI1, DYRK2, EPB41L2, EPN2, EPOR, FAM149B1, FBXO24,
FBXO9, FSCN1, GREM2, HDAC6, HSD17B11, ITFG2, JPT2, JUN, KCNQ1, KIF5C, KLHL26, LAP3, MAPKBP1, MEAK7, NOL3, PRKAG2, QPCTL, RASGRF1, REEP5, RFC2, SLC14A2, SLC25A13, SLC5A6, TBC1D31, UTP14A,
YJU2, ZWILCH, ZWINT, ZXDB, ZXDC

Down-regulated or lower (59):
AAK1, ADGRE3, AGRN, ALDH6A1, APOA1, ATP2A3, ATP5MJ, ATP6V0E1, ATP8B4, BATF, BCAT1, BCAT2, BCL6, BTF3, C14orf93, CALR, CASP2, CCL18, CDC16, CENPC, CHL1, CLEC16A, COL11A2, COPE, COPZ2,
CRLF1, DNTTIP2, DPF2, DPM3, DRD1, DSG2, EIF4B, ELAVL4, EML3, EPS15, FGA, FGFR3, FLAD1, GATA2, GTF2E2, HSPG2, IKBKE, ILRUN, KRT4, LDHC, MELK, NAXD, NEU2, NFIB, NFX1,
NOP14-AS1, NPAS2, PSMD10, SEC22B, SPDL1, TAF6, TEAD3, YRDC, ZNF586

Gene list: CPC006 HEPG2 6H-tyrphostin ag 1478-56.78
